# CPC018 NPC 24H-cycloheximide-10.0

Organism: Homo sapiens
Source: Enrichr library LINCS L1000 Chem Pert
Set type: genes differentially expressed after treatment with a drug or compound
Resource: https://clue.io/

Up-regulated or higher (79):
- CTSK (cathepsin K)
- JADE2 (jade family PHD finger 2)
- CREB3L1 (cAMP responsive element binding protein 3 like 1)
- GAPDH (glyceraldehyde-3-phosphate dehydrogenase)
- GJA4 (gap junction protein alpha 4)
- MAPKBP1 (mitogen-activated protein kinase binding protein 1)
- CLDN15 (claudin 15)
- ANXA7 (annexin A7)
- ARPP19 (cAMP regulated phosphoprotein 19)
- COCH (cochlin)
- BMP10 (bone morphogenetic protein 10)
- CLIC4 (CLIC family member 4)
- IKBKB (inhibitor of nuclear factor kappa B kinase subunit beta)
- ATP2B1 (ATPase plasma membrane Ca2+ transporting 1)
- NFE2L2 (NFE2 like bZIP transcription factor 2)
- MRPS2 (mitochondrial ribosomal protein S2)
- IL16 (interleukin 16)
- DMWD (DM1 locus, WD repeat containing)
- PPIL2 (peptidylprolyl isomerase like 2)
- ADM (adrenomedullin)
- STK10 (serine/threonine kinase 10)
- KAT8 (lysine acetyltransferase 8)
- DSP (desmoplakin)
- EGR1 (early growth response 1)
- EI24 (EI24 autophagy associated transmembrane protein)
- C1orf35 (chromosome 1 open reading frame 35)
- CALML4 (calmodulin like 4)
- EPOR (erythropoietin receptor)
- PAX8 (paired box 8)
- UTP25 (UTP25 small subunit processome component)
- SGF29 (SAGA complex associated factor 29)
- BAG4 (BAG cochaperone 4)
- CLCNKB (chloride voltage-gated channel Kb)
- GATD3 (glutamine amidotransferase class 1 domain containing 3)
- APBA1 (amyloid beta precursor protein binding family A member 1)
- NFIL3 (nuclear factor, interleukin 3 regulated)
- SLC14A2 (solute carrier family 14 member 2)
- DHRS7 (dehydrogenase/reductase 7)
- BBIP1 (BBSome interacting protein 1)
- ARHGEF2 (Rho/Rac guanine nucleotide exchange factor 2)
- DCAF4 (DDB1 and CUL4 associated factor 4)
- FABP3 (fatty acid binding protein 3)
- ATN1 (atrophin 1)
- REX1BD (required for excision 1-B domain containing)
- CHST3 (carbohydrate sulfotransferase 3)
- ABRAXAS2 (abraxas 2, BRISC complex subunit)
- GNAT1 (G protein subunit alpha transducin 1)
- USB1 (U6 snRNA biogenesis phosphodiesterase 1)
- IL6ST (interleukin 6 cytokine family signal transducer)
- ITGB5 (integrin subunit beta 5)
- MEST (mesoderm specific transcript)
- COL1A2 (collagen type I alpha 2 chain)
- NALF2 (NALCN channel auxiliary factor 2)
- BGN (biglycan)
- CTBP1 (C-terminal binding protein 1)
- OXSR1 (oxidative stress responsive kinase 1)
- BTC (betacellulin)
- MTCL1 (microtubule crosslinking factor 1)
- P4HA2 (prolyl 4-hydroxylase subunit alpha 2)
- CCND2 (cyclin D2)
- ARIH1 (ariadne RBR E3 ubiquitin protein ligase 1)
- ARFGAP1 (ARF GTPase activating protein 1)
- KDM4B (lysine demethylase 4B)
- CPS1 (carbamoyl-phosphate synthase 1)
- CSF3R (colony stimulating factor 3 receptor)
- CRHR1 (corticotropin releasing hormone receptor 1)
- NTRK2 (neurotrophic receptor tyrosine kinase 2)
- RAD50 (RAD50 double strand break repair protein)
- CYP51A1 (cytochrome P450 family 51 subfamily A member 1)
- ARID4B (AT-rich interaction domain 4B)
- AFTPH (aftiphilin)
- CLTB (clathrin light chain B)
- CFLAR (CASP8 and FADD like apoptosis regulator)
- ADRA1A (adrenoceptor alpha 1A)
- ATG9A (autophagy related 9A)
- ABCC6 (ATP binding cassette subfamily C member 6)
- DLEC1 (DLEC1 cilia and flagella associated protein)
- FEZ2 (fasciculation and elongation protein zeta 2)
- TMCO1 (transmembrane and coiled-coil domains 1)

Down-regulated or lower (116):
- ABL1 (ABL proto-oncogene 1, non-receptor tyrosine kinase)
- ACO2 (aconitase 2)
- ADCK2 (aarF domain containing kinase 2)
- ADGRE3 (adhesion G protein-coupled receptor E3)
- AKAP10 (A-kinase anchoring protein 10)
- AKIRIN2-AS1
- AKR1A1 (aldo-keto reductase family 1 member A1)
- AKT1 (AKT serine/threonine kinase 1)
- AMBRA1 (autophagy and beclin 1 regulator 1)
- APEX1 (apurinic/apyrimidinic endodeoxyribonuclease 1)
- APRT (adenine phosphoribosyltransferase)
- ARHGAP28 (Rho GTPase activating protein 28)
- ARL1 (ARF like GTPase 1)
- ASCL1 (achaete-scute family bHLH transcription factor 1)
- ATP2C1 (ATPase secretory pathway Ca2+ transporting 1)
- BATF (basic leucine zipper ATF-like transcription factor)
- BLCAP (BLCAP apoptosis inducing factor)
- BORA (BORA aurora kinase A activator)
- C19orf53 (chromosome 19 open reading frame 53)
- C1orf56 (chromosome 1 open reading frame 56)
- CA12 (carbonic anhydrase 12)
- CADM4 (cell adhesion molecule 4)
- CALR (calreticulin)
- CASC3 (CASC3 exon junction complex subunit)
- CASP3 (caspase 3)
- CASQ2 (calsequestrin 2)
- CBFA2T2 (CBFA2/RUNX1 partner transcriptional co-repressor 2)
- CCL5 (C-C motif chemokine ligand 5)
- CD320 (CD320 molecule)
- CDC42 (cell division cycle 42)
- CDK2 (cyclin dependent kinase 2)
- CDK7 (cyclin dependent kinase 7)
- CELF2 (CUGBP Elav-like family member 2)
- CENPC (centromere protein C)
- CENPN (centromere protein N)
- CFAP410 (cilia and flagella associated protein 410)
- CFAP45 (cilia and flagella associated protein 45)
- CHRDL1 (chordin like 1)
- CHST5 (carbohydrate sulfotransferase 5)
- CIZ1 (CDKN1A interacting zinc finger protein 1)
- CLCN7 (Cl-/H+ antiporter 7)
- CLPX (caseinolytic mitochondrial matrix peptidase chaperone subunit X)
- CLTA (clathrin light chain A)
- CLTCL1 (clathrin heavy chain like 1)
- CPNE6 (copine 6)
- CRHR2 (corticotropin releasing hormone receptor 2)
- CRISP1 (cysteine rich secretory protein 1)
- CRISP3 (cysteine rich secretory protein 3)
- CRK (CRK proto-oncogene, adaptor protein)
- CRTC3 (CREB regulated transcription coactivator 3)
- CRY2 (cryptochrome circadian regulator 2)
- CRYBB1 (crystallin beta B1)
- CSH1 (chorionic somatomammotropin hormone 1)
- DBR1 (debranching RNA lariats 1)
- DLGAP1 (DLG associated protein 1)
- DLGAP4 (DLG associated protein 4)
- DNAJC1 (DnaJ heat shock protein family (Hsp40) member C1)
- DNAJC9 (DnaJ heat shock protein family (Hsp40) member C9)
- EML3 (EMAP like 3)
- EP400 (E1A binding protein p400)
- EPAS1 (endothelial PAS domain protein 1)
- EPHX2 (epoxide hydrolase 2)
- EPRS1 (glutamyl-prolyl-tRNA synthetase 1)
- ETHE1 (ETHE1 persulfide dioxygenase)
- FERMT2 (FERM domain containing kindlin 2)
- GID8 (GID complex subunit 8 homolog)
- GNB5 (G protein subunit beta 5)
- GOLGA1 (golgin A1)
- HACD3 (3-hydroxyacyl-CoA dehydratase 3)
- HFE (homeostatic iron regulator)
- HINT1 (histidine triad nucleotide binding protein 1)
- HSPA13 (heat shock protein family A (Hsp70) member 13)
- HSPH1 (heat shock protein family H (Hsp110) member 1)
- IGFBP6 (insulin like growth factor binding protein 6)
- IGHM (immunoglobulin heavy constant mu)
- IKBKE (inhibitor of nuclear factor kappa B kinase subunit epsilon)
- KCNK7 (potassium two pore domain channel subfamily K member 7)
- KIF18B (kinesin family member 18B)
- KIFBP (kinesin family binding protein)
- KIT (KIT proto-oncogene, receptor tyrosine kinase)
- KXD1 (KxDL motif containing 1)
- MAPKAPK5-AS1 (MAPKAPK5 antisense RNA 1)
- MOG (myelin oligodendrocyte glycoprotein)
- MPP3 (MAGUK p55 scaffold protein 3)
- MRM1 (mitochondrial rRNA methyltransferase 1)
- MSH6 (mutS homolog 6)
- MTFR1 (mitochondrial fission regulator 1)
- MVB12B (multivesicular body subunit 12B)
- MYDGF (myeloid derived growth factor)
- NAV2 (neuron navigator 2)
- NAXD (NAD(P)HX dehydratase)
- NPRL3 (NPR3 like, GATOR1 complex subunit)
- OSER1 (oxidative stress responsive serine rich 1)
- PGRMC1 (progesterone receptor membrane component 1)
- PIP4K2B (phosphatidylinositol-5-phosphate 4-kinase type 2 beta)
- PPP1R13B (protein phosphatase 1 regulatory subunit 13B)
- PRDX3 (peroxiredoxin 3)
- RPL18 (ribosomal protein L18)
- RPL39L (ribosomal protein L39 like)
- RRP8 (ribosomal RNA processing 8)
- SEC61A2 (SEC61 translocon subunit alpha 2)
- SMYD3 (SET and MYND domain containing 3)
- SNCA (synuclein alpha)
- SNTB2 (syntrophin beta 2)
- SOS2 (SOS Ras/Rho guanine nucleotide exchange factor 2)
- SPP1 (secreted phosphoprotein 1)
- SRC (SRC proto-oncogene, non-receptor tyrosine kinase)
- SSTR3 (somatostatin receptor 3)
- TGFBR2 (transforming growth factor beta receptor 2)
- ZNF365 (zinc finger protein 365)
- ZNF586 (zinc finger protein 586)
- ZNF821 (zinc finger protein 821)
- ZNF83 (zinc finger protein 83)
- ZNF862 (zinc finger protein 862)
- ZWILCH (zwilch kinetochore protein)
- ZXDC (ZXD family zinc finger C)
